# CPC006 PL21 6H-auranofin-10.0

Organism: Homo sapiens
Source: Enrichr library LINCS L1000 Chem Pert
Set type: genes differentially expressed after treatment with a drug or compound
Resource: https://clue.io/

Up-regulated or higher (84):
PHGDH ARL6IP1 BLK CRIM1 LOC644450 ARIH1 PRCP MRPL24 PSORS1C2 PPP2R5A HSPH1 HNF4G GGCX SLC11A2 CLCNKB CENPM EPHA3 PRLH CD44 LSM14A LOC145678 CDC14A ARHGAP33 FOXC2 AURKA
DDX28 KCND3 CLIP1 BDH2 WASHC3 CEP104 CLDN15 AGL C11orf71 MPP3 ITGB2 MARS1 AQP1 ANXA2P1 MELK EN1 EPOR MIS18A MTCL1 TJP1 APOE CNOT7 CORO1A IGHM ZNF10
BTN2A2 BCLAF1 PTK2B DLEC1 ATN1 DLGAP2 DICER1 CD7 RSU1 NTRK2 CLTA ZNF586 IFI44L DSG2 ANXA2P2 DMWD NPHS1 APEH LIN7A UTP14A ERG CNOT3 LOX NREP HSP90B1
GPC1 RAD50 ARHGAP35 ATXN2L RARB GRM4 BMP10 IFNA2 CTBP2

Down-regulated or lower (49):
- ATF6 (activating transcription factor 6)
- PRAF2 (PRA1 domain family member 2)
- TRAM1 (translocation associated membrane protein 1)
- EHD2 (EH domain containing 2)
- ZNF839 (zinc finger protein 839)
- AIF1 (allograft inflammatory factor 1)
- GABBR2 (gamma-aminobutyric acid type B receptor subunit 2)
- ASXL2 (ASXL transcriptional regulator 2)
- ACSF2 (acyl-CoA synthetase family member 2)
- CNTLN (centlein)
- SMNDC1 (survival motor neuron domain containing 1)
- CLSTN1 (calsyntenin 1)
- CARD10 (caspase recruitment domain family member 10)
- ABCD2 (ATP binding cassette subfamily D member 2)
- AHCYL2 (adenosylhomocysteinase like 2)
- PFKL (phosphofructokinase, liver type)
- CCND3 (cyclin D3)
- CA5BP1 (carbonic anhydrase 5B pseudogene 1)
- CCHCR1 (coiled-coil alpha-helical rod protein 1)
- EVC (EvC ciliary complex subunit 1)
- TFEB (transcription factor EB)
- ABCA1 (ATP binding cassette subfamily A member 1)
- CTNNBIP1 (catenin beta interacting protein 1)
- ADAM3A (ADAM metallopeptidase domain 3A (pseudogene))
- COL19A1 (collagen type XIX alpha 1 chain)
- IARS2 (isoleucyl-tRNA synthetase 2, mitochondrial)
- CTAGE11P (CTAGE family member 11, pseudogene)
- IER3 (immediate early response 3)
- GP2 (glycoprotein 2)
- ERG28 (ergosterol biosynthesis 28 homolog)
- HEATR1 (HEAT repeat containing 1)
- GNPAT (glyceronephosphate O-acyltransferase)
- MTERF3 (mitochondrial transcription termination factor 3)
- HAND2 (heart and neural crest derivatives expressed 2)
- SLC25A14 (solute carrier family 25 member 14)
- HDLBP (high density lipoprotein binding protein)
- EYA2 (EYA transcriptional coactivator and phosphatase 2)
- BTF3P11 (basic transcription factor 3 pseudogene 11)
- CDKN2A (cyclin dependent kinase inhibitor 2A)
- C2orf72 (chromosome 2 open reading frame 72)
- KXD1 (KxDL motif containing 1)
- EPHX2 (epoxide hydrolase 2)
- RPA2 (replication protein A2)
- CLINT1 (clathrin interactor 1)
- HS3ST1 (heparan sulfate-glucosamine 3-sulfotransferase 1)
- CEP76 (centrosomal protein 76)
- HSD17B12 (hydroxysteroid 17-beta dehydrogenase 12)
- ZNF451 (zinc finger protein 451)
- HTR5A (5-hydroxytryptamine receptor 5A)
